Gene set: CPC010 A549 6H-linopirdine dihydrochloride-10.0
Species: Homo sapiens
Database: Enrichr library LINCS L1000 Chem Pert
Set type: genes differentially expressed after treatment with a drug or compound
Resource: https://clue.io/

Up-regulated or higher (92):
- ABHD2 (abhydrolase domain containing 2, acylglycerol lipase)
- ABR (ABR activator of RhoGEF and GTPase)
- ACAA2 (acetyl-CoA acyltransferase 2)
- ACO2 (aconitase 2)
- ADAP1 (ArfGAP with dual PH domains 1)
- ADH5 (alcohol dehydrogenase 5 (class III), chi polypeptide)
- ADRA1A (adrenoceptor alpha 1A)
- AGFG2 (ArfGAP with FG repeats 2)
- AGO2 (argonaute RISC catalytic component 2)
- AGRN (agrin)
- AKAP6 (A-kinase anchoring protein 6)
- ANAPC5 (anaphase promoting complex subunit 5)
- AP1M2 (adaptor related protein complex 1 subunit mu 2)
- APOBEC3A (apolipoprotein B mRNA editing enzyme catalytic subunit 3A)
- ARFIP1 (ARF interacting protein 1)
- ARPC2 (actin related protein 2/3 complex subunit 2)
- ASB4 (ankyrin repeat and SOCS box containing 4)
- ASB8 (ankyrin repeat and SOCS box containing 8)
- ATP2A3 (ATPase sarcoplasmic/endoplasmic reticulum Ca2+ transporting 3)
- ATXN10 (ataxin 10)
- AURKA (aurora kinase A)
- AVEN (apoptosis and caspase activation inhibitor)
- BMAL1 (basic helix-loop-helix ARNT like 1)
- BMP7 (bone morphogenetic protein 7)
- BTBD2 (BTB domain containing 2)
- BTF3P11 (basic transcription factor 3 pseudogene 11)
- BTG3 (BTG anti-proliferation factor 3)
- C11orf71 (chromosome 11 open reading frame 71)
- C1orf54 (chromosome 1 open reading frame 54)
- CACYBP (calcyclin binding protein)
- CAPN10 (calpain 10)
- CAPNS1 (calpain small subunit 1)
- CCDC33 (coiled-coil domain containing 33)
- CCDC40 (coiled-coil domain 40 molecular ruler complex subunit)
- CCDC59 (coiled-coil domain containing 59)
- CCHCR1 (coiled-coil alpha-helical rod protein 1)
- CD44 (CD44 molecule (IN blood group))
- CLCN4 (Cl-/H+ antiporter 4)
- CNOT3 (CCR4-NOT transcription complex subunit 3)
- CNOT8 (CCR4-NOT transcription complex subunit 8)
- COLGALT2 (collagen beta(1-O)galactosyltransferase 2)
- CPOX (coproporphyrinogen oxidase)
- CPSF7 (cleavage and polyadenylation specific factor 7)
- CREB3L1 (cAMP responsive element binding protein 3 like 1)
- CTBP2 (C-terminal binding protein 2)
- CUL4A (cullin 4A)
- CYP1A2 (cytochrome P450 family 1 subfamily A member 2)
- CYTH1 (cytohesin 1)
- DCP1A (decapping mRNA 1A)
- DDX10 (DEAD-box helicase 10)
- DNAI2 (dynein axonemal intermediate chain 2)
- DUT (deoxyuridine triphosphatase)
- DYNLT3 (dynein light chain Tctex-type 3)
- EID1 (EP300 interacting inhibitor of differentiation 1)
- EIF3A (eukaryotic translation initiation factor 3 subunit A)
- EXO5 (exonuclease 5)
- FRZB (frizzled related protein)
- GLP2R (glucagon like peptide 2 receptor)
- GPR39 (G protein-coupled receptor 39)
- HMG20B (high mobility group 20B)
- HNRNPH2 (heterogeneous nuclear ribonucleoprotein H2)
- IDH2 (isocitrate dehydrogenase (NADP(+)) 2)
- IFI44L (interferon induced protein 44 like)
- IFNA2 (interferon alpha 2)
- IFT81 (intraflagellar transport 81)
- IL12A (interleukin 12A)
- IL16 (interleukin 16)
- KIF1B (kinesin family member 1B)
- LAP3 (leucine aminopeptidase 3)
- LEPR (leptin receptor)
- LGI1 (leucine rich glioma inactivated 1)
- MTMR1 (myotubularin related protein 1)
- NPHP4 (nephrocystin 4)
- NRF1 (nuclear respiratory factor 1)
- NRP2 (neuropilin 2)
- NRXN2 (neurexin 2)
- OR10J1 (olfactory receptor family 10 subfamily J member 1)
- P2RY13 (purinergic receptor P2Y13)
- PCLAF (PCNA clamp associated factor)
- PHC1 (polyhomeotic homolog 1)
- PPIL2 (peptidylprolyl isomerase like 2)
- PPP1R12B (protein phosphatase 1 regulatory subunit 12B)
- PRCP (prolylcarboxypeptidase)
- RAB11FIP2 (RAB11 family interacting protein 2)
- RASGRF1 (Ras protein specific guanine nucleotide releasing factor 1)
- REEP4 (receptor accessory protein 4)
- SMYD3 (SET and MYND domain containing 3)
- TCF12 (transcription factor 12)
- TM6SF1 (transmembrane 6 superfamily member 1)
- TRIM13 (tripartite motif containing 13)
- VAMP2 (vesicle associated membrane protein 2)
- WSB2 (WD repeat and SOCS box containing 2)

Down-regulated or lower (57):
IL13RA1, APMAP, CALU, GABRP, ARL3, ADD3, PLCB3, DAGLA, SYK, ADCY2, GRM1, BNC2, HDAC2, CCNC, CYP2A7, DNPH1, DPY19L2P2, DPYD, PLSCR1, XBP1, IGFBP6, NABP1, WASHC3, DSCR4, IGHA1,
ENPP1, ARHGAP35, RAC2, CEND1, CD7, IGHM, NR3C1, ANO10, CMAS, WWC2, SLC27A3, GAPDH, ACSF2, COQ8A, OLFML2B, FKBP14, CEP97, KCNJ12, NRIP3, KIF14, TMEM230, LHCGR, ATP12A, BAHCC1, FDFT1,
HEATR1, CLOCK, GALNT1, CARMIL1, CHML, ATP6V1C1, PDS5A
